trichostatin A-7136
Homo sapiens, Harmonizome dataset CMAP Signatures of Differentially Expressed Genes for Small Molecules

Set type: small molecule perturbation
Association: gene-small molecule associations by differential expression of gene following small molecule perturbation
Measurement: gene expression by microarray

Increased expression (98):
- ABCG1 (ATP binding cassette subfamily G member 1)
- ABTB2 (ankyrin repeat and BTB domain containing 2)
- AGRN (agrin)
- AHDC1 (AT-hook DNA binding motif containing 1)
- APBB3 (amyloid beta precursor protein binding family B member 3)
- AQP3 (aquaporin 3 (Gill blood group))
- ARG2 (arginase 2)
- ARHGAP6 (Rho GTPase activating protein 6)
- ASMTL (acetylserotonin O-methyltransferase like)
- ATN1 (atrophin 1)
- ATOSB (atos homolog B)
- BAIAP2 (BAR/IMD domain containing adaptor protein 2)
- BAMBI (BMP and activin membrane bound inhibitor)
- BMERB1 (bMERB domain containing 1)
- BMP6 (bone morphogenetic protein 6)
- C1orf115 (chromosome 1 open reading frame 115)
- C2CD2L (C2CD2 like)
- CALR (calreticulin)
- CBX4 (chromobox 4)
- CCN1 (cellular communication network factor 1)
- CCN2 (cellular communication network factor 2)
- CDC42EP3 (CDC42 effector protein 3)
- CDKN1A (cyclin dependent kinase inhibitor 1A)
- CIDEC (cell death inducing DFFA like effector c)
- CITED2 (Cbp/p300 interacting transactivator with ED-rich tail 2)
- CTH (cystathionine gamma-lyase)
- DENND3 (DENN domain containing 3)
- DNAJC12 (DnaJ heat shock protein family (Hsp40) member C12)
- DUSP1 (dual specificity phosphatase 1)
- DUSP5 (dual specificity phosphatase 5)
- EFNA3 (ephrin A3)
- ELOVL4 (ELOVL fatty acid elongase 4)
- FKBP1A (FKBP prolyl isomerase 1A)
- FOXO1 (forkhead box O1)
- FYN (FYN proto-oncogene, Src family tyrosine kinase)
- GALK2 (galactokinase 2)
- GLS (glutaminase)
- GMCL1 (germ cell-less 1, spermatogenesis associated)
- GPRC5A (G protein-coupled receptor class C group 5 member A)
- GRINA (glutamate ionotropic receptor NMDA type subunit associated protein 1)
- GUCY1B1 (guanylate cyclase 1 soluble subunit beta 1)
- H1-0 (H1.0 linker histone)
- H1-10 (H1.10 linker histone)
- H2AX (H2A.X variant histone)
- HMGA1 (high mobility group AT-hook 1)
- IDS (iduronate 2-sulfatase)
- IL11 (interleukin 11)
- IL1RAP (interleukin 1 receptor accessory protein)
- INSIG1 (insulin induced gene 1)
- IRS2 (insulin receptor substrate 2)
- JUNB (JunB proto-oncogene, AP-1 transcription factor subunit)
- JUP (junction plakoglobin)
- KCNJ2 (potassium inwardly rectifying channel subfamily J member 2)
- KIF5C (kinesin family member 5C)
- LIMA1 (LIM domain and actin binding 1)
- MAP2K3 (mitogen-activated protein kinase kinase 3)
- MAPRE2 (microtubule associated protein RP/EB family member 2)
- MAPT (microtubule associated protein tau)
- MEGF9 (multiple EGF like domains 9)
- MTA1 (metastasis associated 1)
- MTUS1 (microtubule associated scaffold protein 1)
- NEAT1 (nuclear paraspeckle assembly transcript 1)
- NEDD4L (NEDD4 like E3 ubiquitin protein ligase)
- NHERF1 (NHERF family PDZ scaffold protein 1)
- NRGN (neurogranin)
- NRXN3 (neurexin 3)
- PDK2 (pyruvate dehydrogenase kinase 2)
- PIK3CD (phosphatidylinositol-4,5-bisphosphate 3-kinase catalytic subunit delta)
- PKP2 (plakophilin 2)
- PPDPF (pancreatic progenitor cell differentiation and proliferation factor)
- PRKACA (protein kinase cAMP-activated catalytic subunit alpha)
- PXN (paxillin)
- RAB11FIP1 (RAB11 family interacting protein 1)
- RGL1 (ral guanine nucleotide dissociation stimulator like 1)
- RGS4 (regulator of G protein signaling 4)
- RHOB (ras homolog family member B)
- RNF24 (ring finger protein 24)
- RTN2 (reticulon 2)
- RUNX3 (RUNX family transcription factor 3)
- SERPINI1 (serpin family I member 1)
- SH3GL3 (SH3 domain containing GRB2 like 3, endophilin A3)
- SLC30A1 (solute carrier family 30 member 1)
- SORBS3 (sorbin and SH3 domain containing 3)
- SSBP3 (single stranded DNA binding protein 3)
- STC1 (stanniocalcin 1)
- SYT1 (synaptotagmin 1)
- TMC7 (transmembrane channel like 7)
- TNFSF9 (TNF superfamily member 9)
- TNIK (TRAF2 and NCK interacting kinase)
- TRAK1 (trafficking kinesin protein 1)
- TRAPPC14 (trafficking protein particle complex subunit 14)
- TUBB2B (tubulin beta 2B class IIb)
- TUFT1 (tuftelin 1)
- UPF3A (UPF3A regulator of nonsense mediated mRNA decay)
- USB1 (U6 snRNA biogenesis phosphodiesterase 1)
- YWHAE (tyrosine 3-monooxygenase/tryptophan 5-monooxygenase activation protein epsilon)
- ZER1 (zyg-11 related cell cycle regulator)
- ZNF79 (zinc finger protein 79)

Decreased expression (100):
- WDR6 (WD repeat domain 6)
- LMNB1 (lamin B1)
- PCNT (pericentrin)
- TRIB3 (tribbles pseudokinase 3)
- NMI (N-myc and STAT interactor)
- CDC7 (cell division cycle 7)
- KEAP1 (kelch like ECH associated protein 1)
- SMARCAL1 (SNF2 related chromatin remodeling annealing helicase 1)
- ATF1 (activating transcription factor 1)
- TMEM254 (transmembrane protein 254)
- OSGEPL1 (O-sialoglycoprotein endopeptidase like 1)
- FAM169A (family with sequence similarity 169 member A)
- CDC16 (cell division cycle 16)
- SRSF4 (serine and arginine rich splicing factor 4)
- LHX6 (LIM homeobox 6)
- UNC50 (unc-50 inner nuclear membrane RNA binding protein)
- NSMAF (neutral sphingomyelinase activation associated factor)
- NHEJ1 (non-homologous end joining factor 1)
- THAP1 (THAP domain containing 1)
- NDC80 (NDC80 kinetochore complex component)
- TACO1 (translational activator of cytochrome c oxidase I)
- PAGR1 (PAXIP1 associated glutamate rich protein 1)
- KLF11 (KLF transcription factor 11)
- SLC14A1 (solute carrier family 14 member 1 (Kidd blood group))
- SMAGP (small cell adhesion glycoprotein)
- MCRS1 (microspherule protein 1)
- GRPR (gastrin releasing peptide receptor)
- TIMCC (TIM double twin CX3C motif chaperone)
- NUPR1 (nuclear protein 1, transcriptional regulator)
- ZZZ3 (zinc finger ZZ-type containing 3)
- TMA16 (translation machinery associated 16 homolog)
- HAS2 (hyaluronan synthase 2)
- QRICH1 (glutamine rich 1)
- CCDC59 (coiled-coil domain containing 59)
- IL7R (interleukin 7 receptor)
- VPS54 (VPS54 subunit of GARP complex)
- NUBP1 (NUBP iron-sulfur cluster assembly factor 1, cytosolic)
- YARS2 (tyrosyl-tRNA synthetase 2)
- LIF (LIF interleukin 6 family cytokine)
- INPP5E (inositol polyphosphate-5-phosphatase E)
- VEGFC (vascular endothelial growth factor C)
- PLK1 (polo like kinase 1)
- LIPT1 (lipoyltransferase 1)
- LANCL2 (LanC like glutathione S-transferase 2)
- GTF3C4 (general transcription factor IIIC subunit 4)
- TCERG1 (transcription elongation regulator 1)
- PARP4 (poly(ADP-ribose) polymerase family member 4)
- KMT5B (lysine methyltransferase 5B)
- RCC1L (RCC1 like)
- ZNF813 (zinc finger protein 813)
- GLMN (glomulin)
- DYNC1LI1 (dynein cytoplasmic 1 light intermediate chain 1)
- EGLN2 (egl-9 family hypoxia inducible factor 2)
- ZC3H7A (zinc finger CCCH-type containing 7A)
- SERPINH1 (serpin family H member 1)
- TGFB1I1 (transforming growth factor beta 1 induced transcript 1)
- XBP1 (X-box binding protein 1)
- MTHFS (methenyltetrahydrofolate synthetase)
- FGD1 (FYVE, RhoGEF and PH domain containing 1)
- SRSF8 (serine and arginine rich splicing factor 8)
- FADD (Fas associated via death domain)
- TNFRSF12A (TNF receptor superfamily member 12A)
- CASD1 (CAS1 domain sialic acid O acetyltransferase 1)
- CBR3 (carbonyl reductase 3)
- PPAN (peter pan homolog)
- BCAR3 (BCAR3 adaptor protein, NSP family member)
- SUV39H1 (SUV39H1 histone lysine methyltransferase)
- MEPCE (methylphosphate capping enzyme)
- SPHK1 (sphingosine kinase 1)
- PMM2 (phosphomannomutase 2)
- PHF11 (PHD finger protein 11)
- ZCCHC10 (zinc finger CCHC-type containing 10)
- KLHL27 (kelch like family member 27)
- DNAJC2 (DnaJ heat shock protein family (Hsp40) member C2)
- ADNP (activity dependent neuroprotector homeobox)
- FJX1 (four-jointed box kinase 1)
- CUL1 (cullin 1)
- ZNF33B (zinc finger protein 33B)
- MSL1 (MSL complex subunit 1)
- SETD1B (SET domain containing 1B, histone lysine methyltransferase)
- TVP23B (trans-golgi network vesicle protein 23 homolog B)
- ITPKB (inositol-trisphosphate 3-kinase B)
- INTS14 (integrator complex subunit 14)
- KAT6B (lysine acetyltransferase 6B)
- S100PBP (S100P binding protein)
- TARBP2 (TARBP2 subunit of RISC loading complex)
- RBM23 (RNA binding motif protein 23)
- AATF (apoptosis antagonizing transcription factor)
- ZNF232 (zinc finger protein 232)
- HMGA2 (high mobility group AT-hook 2)
- EXOSC10 (exosome component 10)
- INHBB (inhibin subunit beta B)
- RIN2 (Ras and Rab interactor 2)
- UBXN8 (UBX domain protein 8)
- CCNB2 (cyclin B2)
- CTCF (CCCTC-binding factor)
- ARSJ (arylsulfatase family member J)
- NOL11 (nucleolar protein 11)
- MTIF2 (mitochondrial translational initiation factor 2)
- GIN1 (gypsy retrotransposon integrase 1)
